# L3MBTL1

Organism: Homo sapiens
Source: Harmonizome dataset CM4AI KOLF21J CRISPRi Gene Perturbation Atlas
Set type: gene perturbation
Association: gene-gene perturbation associations by differential expression of gene A following perturbation of gene B
Measurement: gene expression by RNA-seq

l(3)mbt-like 1 (Drosophila). This gene represents a polycomb group gene. The encoded protein functions to regulate gene activity, likely via chromatin modification. The encoded protein may also be necessary for mitosis. Alternatively spliced transcript variants encoding different isoforms have been identified.[provided by RefSeq, Sep 2010] (NCBI Entrez Gene Database, 26013)

Increased expression (195):
ERVFRD-1, ZNF208, PLIN4, PPBP, FGL2, GLUD2, GFRA3, NRAP, GSTM2, IZUMO3, PI15, CLDN9, PCDHA7, PCDHA2, ACTL8, GPR6, TMPRSS11F, PDE6C, NYAP2, CDKN2B, SULT1A4, SIGLEC7, NPIPA8, HEPHL1, KRT72,
B3GNT6, TRPC5OS, CLEC14A, SP6, NMUR2, S100A5, LRRIQ4, TLX1, LYNX1, SLC39A2, BIRC3, TPSD1, CD68, OC90, C1QTNF9B, SLC22A7, C3orf80, CSNK2A2IP, CCDC9B, MISP3, NECTIN4, GOLGA6L7, RIPOR1, MCHR1, LTB4R2,
ADGRG3, HTD2, SMIM41, LY6S-AS1, IRF2-DT, AGA-DT, C1orf232, C20orf204, MAJIN, CFAP107, DIPK1C, KRT83, ABCC11, SMPX, VCX3A, CLDN22, CCR3, GJD3, INSRR, KCNT1, CFAP45, CXCL11, IL1R1, PTH, TMEM196,
HSPA5, IMPG2, UGT2B4, ABCA9, PRG3, COX8C, GDF9, CALCA, APLNR, GLOD5, ERICH6B, TMEM61, TDRD10, APOC2, IRGM, COX6A2, TBXA2R, PCDHGA4, AQP6, C11orf97, OXGR1, KCNA6, EDN1, POF1B, RAD51AP2,
UBQLNL, CD27, TNR, THTPA, COX7B2, PKIB, PRSS33, BCL2L15, SEL1L2, LGALS14, FOXF2, ADCY4, WNT2, SLC17A2, EVI2A, PRSS38, B4GALNT1, COL17A1, P2RX3, PROK1, EGR2, ART1, SPATA9, SLC17A8, TF,
ANKRD53, GOLGA8O, GBA3, DAND5, SNTN, FCN3, GPR50, PRND, SLC51B, PATE1, MAPK11, SHOX, DEFB134, C9orf50, LIMS3, FUT6, MAEL, TTC36, PGM5, CABP7, SLC22A6, NWD2, GAGE10, CCDC87, ZNF132,
HIGD1C, WFDC13, PCDHGB5, PCDHGB4, MAP3K3, LONRF2, PPEF1, TMPRSS11E, OTOA, MON1A, PTPN1, MBIP, HEATR4, KIAA1586, SYT11, GPRC6A, CLDN5, MBD5, CPAMD8, PLSCR2, TPTE2, AANAT, GCNA, PLCB4, TRIM35,
BAAT, KMT2B, IFNAR1, RFX8, B3GNT4, SLC49A3, TRAPPC4, CCDC157, FAM156A, NRTN, MRPS9, MED28, AP5B1, AMZ2, PDCD2L, CEP126, FHOD3, DPY19L1, ZNF692, NUSAP1

Decreased expression (119):
- PCDHB9 (protocadherin beta 9)
- TMEM200C (transmembrane protein 200C)
- EPHA3 (EPH receptor A3)
- ZBTB45 (zinc finger and BTB domain containing 45)
- MSANTD3 (Myb/SANT DNA binding domain containing 3)
- RCSD1 (RCSD domain containing 1)
- KDM6B (lysine demethylase 6B)
- RTF1 (RTF1 homolog, Paf1/RNA polymerase II complex component)
- RARB (retinoic acid receptor beta)
- ZNG1F (Zn regulated GTPase metalloprotein activator 1F)
- AGT (angiotensinogen)
- TSPEAR (thrombospondin type laminin G domain and EAR repeats)
- TNFRSF1B (TNF receptor superfamily member 1B)
- CPO (carboxypeptidase O)
- ABCG8 (ATP binding cassette subfamily G member 8)
- ZNF703 (zinc finger protein 703)
- LCT (lactase)
- MFSD6L (major facilitator superfamily domain containing 6 like)
- OR2A42 (olfactory receptor family 2 subfamily A member 42)
- TBC1D28 (TBC1 domain family member 28)
- DDX4 (DEAD-box helicase 4)
- EMCN (endomucin)
- ASAH2 (N-acylsphingosine amidohydrolase 2)
- GABRG1 (gamma-aminobutyric acid type A receptor subunit gamma1)
- TRAM1L1 (translocation associated membrane protein 1 like 1)
- ZNF396 (zinc finger protein 396)
- LPO (lactoperoxidase)
- SPOCK2 (SPARC (osteonectin), cwcv and kazal like domains proteoglycan 2)
- KLRB1 (killer cell lectin like receptor B1)
- MYH15 (myosin heavy chain 15)
- NPIPB7 (nuclear pore complex interacting protein family member B7)
- NTN5 (netrin 5)
- ANO3 (anoctamin 3)
- SLC25A34 (solute carrier family 25 member 34)
- FMOD (fibromodulin)
- BGN (biglycan)
- PPP1R27 (protein phosphatase 1 regulatory subunit 27)
- SLC35H1 (solute carrier family 35 member H1)
- TAPBPL (TAP binding protein like)
- FAHD2B (fumarylacetoacetate hydrolase domain containing 2B)
- ZNF843 (zinc finger protein 843)
- ARHGDIB (Rho GDP dissociation inhibitor beta)
- AQP5 (aquaporin 5)
- IL12A (interleukin 12A)
- OLAH (oleoyl-ACP hydrolase)
- HAPLN2 (hyaluronan and proteoglycan link protein 2)
- CATSPERQ (catsper channel auxiliary subunit theta)
- BEST1 (bestrophin 1)
- TXK (TXK tyrosine kinase)
- TECTA (tectorin alpha)
- TNNI3K (TNNI3 interacting kinase)
- TSLP (thymic stromal lymphopoietin)
- FABP6 (fatty acid binding protein 6)
- SLC26A8 (solute carrier family 26 member 8)
- GALNS (galactosamine (N-acetyl)-6-sulfatase)
- ZDHHC15 (zDHHC palmitoyltransferase 15)
- TIFA (TRAF interacting protein with forkhead associated domain)
- ADAM11 (ADAM metallopeptidase domain 11)
- GLB1L2 (galactosidase beta 1 like 2)
- LAMTOR4 (late endosomal/lysosomal adaptor, MAPK and MTOR activator 4)
- TMBIM6 (transmembrane BAX inhibitor motif containing 6)
- PROCA1 (protein interacting with cyclin A1)
- CHAMP1 (chromosome alignment maintaining phosphoprotein 1)
- RPSA (ribosomal protein SA)
- OGFOD2 (2-oxoglutarate and iron dependent oxygenase domain containing 2)
- MAGOHB (mago homolog B, exon junction complex subunit)
- SRA1 (steroid receptor RNA activator 1)
- CRIP2 (cysteine rich protein 2)
- CHRNA4 (cholinergic receptor nicotinic alpha 4 subunit)
- EMILIN1 (elastin microfibril interfacer 1)
- ERN2 (endoplasmic reticulum to nucleus signaling 2)
- FLI1 (Fli-1 proto-oncogene, ETS transcription factor)
- PAK1IP1 (PAK1 interacting protein 1)
- C1orf74 (chromosome 1 open reading frame 74)
- YWHAE (tyrosine 3-monooxygenase/tryptophan 5-monooxygenase activation protein epsilon)
- SCAP (SREBF chaperone)
- MTX3 (metaxin 3)
- WDR37 (WD repeat domain 37)
- NKAPD1 (NKAP domain containing 1)
- PPP3CA (protein phosphatase 3 catalytic subunit alpha)
- BCORL1 (BCL6 corepressor like 1)
- SEMA5A (semaphorin 5A)
- PELI3 (pellino E3 ubiquitin protein ligase family member 3)
- BANF1 (barrier to autointegration nuclear assembly factor 1)
- KCNK10 (potassium two pore domain channel subfamily K member 10)
- GRPR (gastrin releasing peptide receptor)
- PSMB9 (proteasome 20S subunit beta 9)
- NCAPH2 (non-SMC condensin II complex subunit H2)
- CNTNAP2 (contactin associated protein 2)
- NUDT15 (nudix hydrolase 15)
- RAE1 (ribonucleic acid export 1)
- NPIPB5 (nuclear pore complex interacting protein family member B5)
- CYB5R2 (cytochrome b5 reductase 2)
- CA5B (carbonic anhydrase 5B)
- ARHGAP4 (Rho GTPase activating protein 4)
- THG1L (tRNA-histidine guanylyltransferase 1 like)
- MBOAT1 (membrane bound glycerophospholipid O-acyltransferase 1)
- CDK17 (cyclin dependent kinase 17)
- C9orf40 (chromosome 9 open reading frame 40)
- MAP3K1 (mitogen-activated protein kinase kinase kinase 1)
- ACTB (actin beta)
- TUBGCP4 (tubulin gamma complex component 4)
- ZNF264 (zinc finger protein 264)
- TK1 (thymidine kinase 1)
- STMN1 (stathmin 1)
- XKR4 (XK related 4)
- JSRP1 (junctional sarcoplasmic reticulum protein 1)
- MEIOB (meiosis specific with OB-fold)
- BTBD17 (BTB domain containing 17)
- NBPF20 (NBPF member 20)
- OXTR (oxytocin receptor)
- KCNB1 (potassium voltage-gated channel subfamily B member 1)
- DYNC1I1 (dynein cytoplasmic 1 intermediate chain 1)
- RPL36A (ribosomal protein L36a)
- SPDYE2 (speedy/RINGO cell cycle regulator family member E2)
- DCAF6 (DDB1 and CUL4 associated factor 6)
- CAPG (capping actin protein, gelsolin like)
- COX10 (cytochrome c oxidase assembly factor heme A:farnesyltransferase COX10)
- KANK2 (KN motif and ankyrin repeat domains 2)
